Organism: Homo sapiens
Source: KnockTF
Method: differential expression after knockdown or knockout of a transcription factor or cofactor; direction is not given

Most changed genes, in the source's order (500):
AKR1D1, GPR183, IYD, FSIP2, PROM1, BTF3P11, OLIG1, PXDNL, FBXL8, ZNF204P, EYS, GLYATL1, SLC34A2, LHCGR, TEDC2, RAPGEF4, EPYC, CCDC68, SEMA3E, ECRG4, H2BC17, PROK2, MNDA, OTX2, ASB5,
PF4V1, TTLL2, KCNIP1, OPLAH, PTH2R, LINC02909, C1orf210, CREB3L3, KCNV1, FIMP1, ASZ1, SULT1C4, FLG2, DNAI7, SLITRK3, ALX4, SOX30, LDHAL6B, RBM11, LOC283038, KLRC4, SLC5A2, USP29, LECT2, LOC574538,
HTR5A, AFM, NPY1R, LHX8, FBXO6, DKK4, MN1, DEFB108B, ZNF585B, DDI1, IRGM, ICAM4, GSTA3, LINC01530, RNF5, KCNK5, RGS9, MIOX, RP1, NTS, HORMAD1, CRYAA, FRRS1, LOC100130264, GUCY2C,
RALYL, CHRNG, SPINK4, SSTR5, WT1-AS, MLANA, FAM110C, RNF186, ST6GALNAC3, SYN3, CCT8L2, IL26, MRPL45P2, SEPTIN3, IL12RB2, LRRIQ1, CDH20, LHFPL3, PLPPR5, TBC1D28, SERPINB10, GOLGA6L6, MIR4296, USH2A, B3GNT8,
BCL2A1, TMEM38A, FCN1, ACTL9, DEPDC5, CTXN3, POU5F2, FOLH1B, SLC17A3, TRHDE, TNNI3, SPMIP8, N4BP3, HSF5, ALOX15, SLC39A2, CCL27, LINC02877, CLEC4F, STH, LGALS14, CEMP1, SRMS, LIN28A, PHGR1,
NPVF, GK2, LOC284294, MYH1, LOC400891, COXFA4L3, CD96, SUSD5, DIO1, KLRC3, LOC339568, CHRM1, APOB, IPO11, CER1, KRTAP2-1, NR3C2, OR5P3, DOCK8-AS1, SNRPN, MYL2, ZBTB8B, NLRC3, BCAR4, RPL3L,
NCKAP5, KCNH8, TMEM190, SECTM1, RAB43, GOLT1A, CRY2, SULT4A1, SFTA3, TFEC, GUCY1B2, PLCZ1, HFM1, ELOA2, ANKLE1, ANKRD45, LRFN1, KCNA6, MTTP, LPAR5, OR2B2, IGLON5, FSCN2, CCNA1, ITIH2,
CPLX1, TMEM130, ADGRG7, SOX14, OTOR, HIGD1B, GTF2A1L, MAGEB2, OTX1, C1orf220, NT5M, ADCK5, GDF9, C4orf36, ECHDC3, TEKT3, LOC441666, CLEC4C, TEX101, APOA4, WBP2NL, RTN4RL1, PRDM7, MMP21, BRME1,
AGBL1, GIMAP6, PTGER1, SYCN, OR2L13, IL1RAPL1, ABCA6, TAAR8, ZNF83, CBLL2, DAOA, FMO6P, LOC100128554, SLC25A31, TMPRSS11B, TDRD9, CD86, PCDHGA10, GNGT1, FAM9B, CHST15, NRIP2, SEMG1, QRICH2, CXCL6,
DPP10, NOSTRIN, PYHIN1, SLC18A1, IL34, HTR1F, RPRM, IL18R1, PDE6C, ESX1, CLIC3, CDC42BPG, OR7E24, RAB4B, ZNF607, SLC6A1, IQGAP2, ELFN1, LOC152225, B4GALNT2, TBC1D21, FOXD2, LINC02381, PMS2P4, AACSP1,
C2CD4C, PLA1A, MAJIN, ZFP2, TCF15, LMOD3, HNF4G, TAFA4, LRRC61, ADRA2C, CYYR1, SLC66A1LP, LOC285768, TEX56P, MS4A5, BTBD18, CRYGA, CHSY3, CMA1, NTN3, SMPX, VGLL2, PDZRN4, DCDC2, KRT33B,
TFF3, LRRTM1, ZDHHC8BP, PNLIP, FAM3D, DNAJB7, CASS4, KCNK9, IGSF21, KIR3DL1, PRDM16, KRT38, GRPR, CST5, FAM106A, LOC100132356, H4C1, HSD3B2, KCNK2, TG, LGALS9, TBXT, CYP2W1, DMP1, TBX20,
LIMD2, PCDH15, CA7, RAB9BP1, FAM169BP, LINC02870, KCNH6, AOC3, WWC2, SMCR5, NPY5R, GNG8, ARHGEF4, TYRP1, MC3R, CCL25, TERB2, DPEP3, TAS2R40, KRTAP3-3, OR10H1, KRTAP5-2, MMP17, RNF212, CXCR2,
CACNG2, EFNA1, SPZ1, DUSP13B, FABP1, CDH5, RERG, CALHM4, NKAIN1, ACSBG1, SPN, SEMG2, MATK, STMN4, SLC17A8, RNASE2CP, ANKRD33B, CLDN7, LILRP2, SCRT1, FOXE3, LHFPL6, DOC2B, FREM2, CWH43,
SPEM1, ARMC2, PHYHIP, GFI1B, IRF8, SLITRK2, RAB3GAP2, SLC25A21, SLC13A5, CBFA2T3, ASPDH, BFSP1, UCN, RORB, RAB25, GLRA2, RXFP1, POU6F2, SLC16A9, BMX, INE1, CXCL17, SLC35D3, LOC253573, FAM187B,
SLIRP-OT1, ADCY10, SHC4, KLF1, OR2C3, MYH7, WNT7A, SPMIP3, RFX6, MCF2L2, IDO1, PIP, PRKCZ, RFTN2, LOC643733, KRTAP4-3, LOC652276, CXCL16, ZNF137P, SMC1B, TMEM61, BCRP3, MVD, INPP5J, OR5H1,
RPTN, TBR1, LYZL6, ZNF470, S1PR5, CYP11A1, IL22RA2, IL1RAPL2, DTX4, CBS, KRTCAP3, KLRG2, SYNGAP1, THEM5, VWDE, FAM3B, CCDC160, DRD1, LINC02860, KRT85, SIRPB2, KLHL25, NPPB, ATP8B5P, ZNF382,
CXCL1, H2BC1, CLCN1, TPSD1, CAGE1, HSD11B2, KBTBD12, CLDN20, FCRL3, GZMA, AMPD1, GPR150, ABCB5, SLC38A11, KRTAP4-1, DTX1, CLVS2, BMF, SOX18, HRH4, LOC202181, MYCT1, NKX6-2, PHOX2A, ZNF549,
TCN1, PLA2G12B, LCN1, TSPAN11, GPX3, LRRC36, OBP2B, LOC389332, SI, DSCR9, AZU1, XKR7, TUT1, PRSS36, ZNF837, GOT1L1, ASGR1, PCDHA9, PRPH2, EMP1, HSD17B3, C11orf16, MPPED2, ZCCHC13, SLC27A6,
NOD2, TNFSF11, DLL4, ZNF425, OR51B6, TASL, MATN3, TBX22, ANGPT4, SEC14L3, CYP2S1, LOC441454, CACNA1F, GSG1L, CACNA2D3, SPINK5, FCRL1, PKLR, IRX1, HLA-DOB, TIMM23, CELP, MOS, SALL4, ZNF750

Perturbed factor: HOXD9 (DataSet_01_70)
